Gene list: Genes Down-Regulated By 0.32 Mg/Kg PDE10A Inhibitor In Cortex Of HdhQ175 Mice GSE89505
Species: Homo sapiens
Database: Enrichr library HDSigDB Human 2021
Study: GSE89505
Set type: gene signatures collected for Huntington's disease research
Resource: https://www.hdinhd.org/

Genes (52):
ACP5, ATP6V1B1, BRIP1, C2CD4A, C2CD4B, C2CD4D, C3, CCDC180, CFAP77, CST12P, DEFB128, DMRTA2, EGR4, FMO4, GALNT2, GC, GLIPR1, HOXD1, IFNE, LORICRIN, LY6G6F, MAFA, MC2R, MMP8, MUC19,
NPFFR1, OR5AU1, OR8B4, PINLYP, PRG2, PRSS27, PSMB11, PTPN18, RP1L1, SACK1G, SCAND1, SHBG, SKOR1, SLFNL1, SPPL2C, TBX5, TMEM114, TPSAB1, TPSB2, TPTE, TPTE2, UNC5CL, VAX1, WDR20, WNT8A,
ZCCHC13, ZNF771
